Set: BRD-K88573743_A443654_HS578T_3_h_0.04_um
Species: Homo sapiens
Database: Harmonizome dataset LINCS L1000 CMAP Signatures of Differentially Expressed Genes for Small Molecules
Set type: small molecule perturbation
Association: gene-small molecule associations by differential expression of gene following small molecule perturbation
Measurement: gene expression by L1000 assay

Increased expression (47):
AKR1C3, TNFSF10, ID2, ERLIN2, CILP, ENPP1, AKR1B10, HOXA5, MDFIC, ZCCHC14, ALB, IL1R1, ALCAM, PRNP, GBP2, PID1, 1060P11.3, PDLIM3, MGAT2, APLP2, DUOX2, HOXC6, DSP, MSRA, LYZ,
KRT5, CFI, SFN, CPVL, ANKRD10, CES1, NPC2, ATP6V0E2, STS, RNF128, SSPN, DPYSL3, HNMT, MMP7, RGS5, CTSH, ZBTB18, GAS1, CSTA, MT1M, MT1F, STEAP1

Decreased expression (17):
- EIF5 (eukaryotic translation initiation factor 5)
- MAGEA6 (MAGE family member A6)
- RFTN1 (raftlin, lipid raft linker 1)
- ABCG1 (ATP binding cassette subfamily G member 1)
- RAD51C (RAD51 paralog C)
- GPM6B (glycoprotein M6B)
- ARAP2 (ArfGAP with RhoGAP domain, ankyrin repeat and PH domain 2)
- MAL (mal, T cell differentiation protein (MAL blood group))
- NFKBIA (NFKB inhibitor alpha)
- MBP (myelin basic protein)
- MAGEA3 (MAGE family member A3)
- ANXA3 (annexin A3)
- MID1IP1 (MID1 interacting protein 1)
- COL9A3 (collagen type IX alpha 3 chain)
- PICALM (phosphatidylinositol binding clathrin assembly protein)
- TBP (TATA-box binding protein)
- NEBL (nebulette)
